Gene list: CPC006 EFO27 6H-BRD-K25737009-40.0
Species: Homo sapiens
Database: Enrichr library LINCS L1000 Chem Pert
Set type: genes differentially expressed after treatment with a drug or compound
Resource: https://clue.io/

Up-regulated or higher (88):
- ATG9A (autophagy related 9A)
- MNAT1 (MNAT1 component of CDK activating kinase)
- AKR1B1 (aldo-keto reductase family 1 member B)
- HSD17B11 (hydroxysteroid 17-beta dehydrogenase 11)
- HUS1 (HUS1 checkpoint clamp component)
- HUNK (hormonally up-regulated Neu-associated kinase)
- EP300 (EP300 lysine acetyltransferase)
- APEH (acylaminoacyl-peptide hydrolase)
- CAPZA2 (capping actin protein of muscle Z-line subunit alpha 2)
- ADCY2 (adenylate cyclase 2)
- CCDC106 (coiled-coil domain containing 106)
- MAIP1 (matrix AAA peptidase interacting protein 1)
- GRK6 (G protein-coupled receptor kinase 6)
- PRKAG2 (protein kinase AMP-activated non-catalytic subunit gamma 2)
- H3C11 (H3 clustered histone 11)
- ADH5 (alcohol dehydrogenase 5 (class III), chi polypeptide)
- UNC93B1 (unc-93B1 regulator of TLR signaling)
- CCL25 (C-C motif chemokine ligand 25)
- CDH3 (cadherin 3)
- CA4 (carbonic anhydrase 4)
- CYP2W1 (cytochrome P450 family 2 subfamily W member 1)
- SPATA6 (spermatogenesis associated 6)
- ASRGL1 (asparaginase and isoaspartyl peptidase 1)
- CDHR1 (cadherin related family member 1)
- CD40 (CD40 molecule)
- CASP8 (caspase 8)
- PLCE1 (phospholipase C epsilon 1)
- UBE2C (ubiquitin conjugating enzyme E2 C)
- VAV3 (vav guanine nucleotide exchange factor 3)
- CASP6 (caspase 6)
- ELAVL1 (ELAV like RNA binding protein 1)
- SPEN (spen family transcriptional repressor)
- PRNP (prion protein (Kanno blood group))
- CPD (carboxypeptidase D)
- CREB3L1 (cAMP responsive element binding protein 3 like 1)
- EDEM3 (ER degradation enhancing alpha-mannosidase like protein 3)
- CTRB2 (chymotrypsinogen B2)
- ESR1 (estrogen receptor 1)
- POLD4 (DNA polymerase delta 4, accessory subunit)
- PTK2B (protein tyrosine kinase 2 beta)
- DICER1 (dicer 1, ribonuclease III)
- GPR22 (G protein-coupled receptor 22)
- CASKIN2 (CASK interacting protein 2)
- TRIM13 (tripartite motif containing 13)
- CLN3 (CLN3 lysosomal/endosomal transmembrane protein, battenin)
- TMCC1 (transmembrane and coiled-coil domain family 1)
- GZMA (granzyme A)
- LIPA (lipase A, lysosomal acid type)
- LEPR (leptin receptor)
- ADAM10 (ADAM metallopeptidase domain 10)
- APOE (apolipoprotein E)
- ARHGAP28 (Rho GTPase activating protein 28)
- HEMK1 (HemK methyltransferase 1, mitochondrial release factors N(5)-glutamine)
- ANP32A (acidic nuclear phosphoprotein 32 family member A)
- CD99 (CD99 molecule (Xg blood group))
- ANKRD12 (ankyrin repeat domain 12)
- SLC27A3 (solute carrier family 27 member 3)
- PHKB (phosphorylase kinase regulatory subunit beta)
- HDAC6 (histone deacetylase 6)
- PAX4 (paired box 4)
- KIF5C (kinesin family member 5C)
- SNCA (synuclein alpha)
- C5 (complement C5)
- FBXO9 (F-box protein 9)
- A1CF (APOBEC1 complementation factor)
- ZNF83 (zinc finger protein 83)
- FOXRED2 (FAD dependent oxidoreductase domain containing 2)
- GRID2 (glutamate ionotropic receptor delta type subunit 2)
- BNC2 (basonuclin zinc finger protein 2)
- AAK1 (AP2 associated kinase 1)
- RRP8 (ribosomal RNA processing 8)
- HNF4G (hepatocyte nuclear factor 4 gamma)
- PLK1 (polo like kinase 1)
- ERLIN1 (ER lipid raft associated 1)
- FFAR3 (free fatty acid receptor 3)
- DKK3 (dickkopf Wnt signaling pathway inhibitor 3)
- MTERF3 (mitochondrial transcription termination factor 3)
- C2CD5 (C2 calcium dependent domain containing 5)
- ACTG1 (actin gamma 1)
- CD81 (CD81 molecule)
- FERRY3 (FERRY endosomal RAB5 effector complex subunit 3)
- GREM2 (gremlin 2, DAN family BMP antagonist)
- PHGDH (phosphoglycerate dehydrogenase)
- ERGIC3 (ERGIC and golgi 3)
- CYP2J2 (cytochrome P450 family 2 subfamily J member 2)
- BCAN (brevican)
- ACSBG1 (acyl-CoA synthetase bubblegum family member 1)
- KIF2C (kinesin family member 2C)

Down-regulated or lower (64):
- ADCK2 (aarF domain containing kinase 2)
- AHCYL2 (adenosylhomocysteinase like 2)
- AICDA (activation induced cytidine deaminase)
- API5 (apoptosis inhibitor 5)
- ARHGDIB (Rho GDP dissociation inhibitor beta)
- ARHGEF4 (Rho guanine nucleotide exchange factor 4)
- ASGR2 (asialoglycoprotein receptor 2)
- BET1 (Bet1 golgi vesicular membrane trafficking protein)
- BTBD1 (BTB domain containing 1)
- C6orf62 (chromosome 6 open reading frame 62)
- CD163 (CD163 molecule)
- CD164 (CD164 molecule)
- CD1B (CD1b molecule)
- CDC16 (cell division cycle 16)
- CDC42BPA (CDC42 binding protein kinase alpha)
- CMA1 (chymase 1)
- COL10A1 (collagen type X alpha 1 chain)
- COMT (catechol-O-methyltransferase)
- COPB2 (coat protein complex I subunit beta 2)
- COPZ1 (coat protein complex I subunit zeta 1)
- COX7A2 (cytochrome c oxidase subunit 7A2)
- COX7B (cytochrome c oxidase subunit 7B)
- CRYBB1 (crystallin beta B1)
- CTAGE11P (CTAGE family member 11, pseudogene)
- CYLD (CYLD lysine 63 deubiquitinase)
- EFCAB11 (EF-hand calcium binding domain 11)
- EPAS1 (endothelial PAS domain protein 1)
- FAM120A (family with sequence similarity 120 member A)
- FGFR3 (fibroblast growth factor receptor 3)
- H2BC8 (H2B clustered histone 8)
- HLA-DRB6 (major histocompatibility complex, class II, DR beta 6 (pseudogene))
- HSPA13 (heat shock protein family A (Hsp70) member 13)
- HTR3A (5-hydroxytryptamine receptor 3A)
- IL13RA1 (interleukin 13 receptor subunit alpha 1)
- IL16 (interleukin 16)
- IL17RC (interleukin 17 receptor C)
- INHBA (inhibin subunit beta A)
- IPO9 (importin 9)
- ITCH (itchy E3 ubiquitin protein ligase)
- ITIH4 (inter-alpha-trypsin inhibitor heavy chain 4)
- KCNJ12 (potassium inwardly rectifying channel subfamily J member 12)
- KCNK7 (potassium two pore domain channel subfamily K member 7)
- KIF5B (kinesin family member 5B)
- KNOP1 (lysine rich nucleolar protein 1)
- KPNA6 (karyopherin subunit alpha 6)
- KPNB1 (karyopherin subunit beta 1)
- KYAT3 (kynurenine aminotransferase 3)
- LDHC (lactate dehydrogenase C)
- LHCGR (luteinizing hormone/choriogonadotropin receptor)
- LIG3 (DNA ligase 3)
- MAP3K12 (mitogen-activated protein kinase kinase kinase 12)
- NALF2 (NALCN channel auxiliary factor 2)
- NCK2 (NCK adaptor protein 2)
- NOSIP (nitric oxide synthase interacting protein)
- NRG1 (neuregulin 1)
- OR7C1 (olfactory receptor family 7 subfamily C member 1)
- OXCT1 (3-oxoacid CoA-transferase 1)
- PGGT1B (protein geranylgeranyltransferase type I subunit beta)
- PYY (peptide YY)
- TBX10 (T-box transcription factor 10)
- TMEM267 (transmembrane protein 267)
- ZNF365 (zinc finger protein 365)
- ZNHIT2 (zinc finger HIT-type containing 2)
- ZNHIT6 (zinc finger HIT-type containing 6)
